Organism: Homo sapiens
Source: ChEA3 benchmark signatures
Content: genes that go down after a single transcription factor is knocked out, knocked down or overexpressed (GEO study)

Genes (289):
PRKCE, CHST15, EGFR, LBP, DENND5A, UBE2L6, RBFOX2, CCL5, PARP8, ELFN1, RNF24, ADRA1B, XAF1, SNORA73B, CRTAP, FKBP7, SAMD9L, HNRNPA3, PLEKHB2, CALCA, DLG5, GADD45G, IFFO2, OAS3, CMTR1,
ZC3H12C, RARS1, NFE2L1, FGB, PARP11, PHLDB2, PLSCR2, RNF213, CXCL10, HERC3, SNORD38A, MRPS26, TRIP11, SYT7, CMTM3, CREB3, PML, RSAD2, DAB2, TRPV4, HERC6, TNFRSF10B, DDX24, IFI44, RDH14,
PSTPIP2, CTSO, MAF, SYT13, DOHH, GPR75, HMGN5, ERAP1, ZC3H13, LGALS8, GRN, CEMIP2, SNORD47, MIR22, EDEM2, FMO3, LCN2, PLK3, SPO11, HELZ2, ARRDC3, GPCPD1, LY75, ID3, DUSP6,
GJB4, MCTS2, AKAP12, TMEM106A, ABCA2, SEMA5A, ITM2B, PTGS2, ANGPTL7, MX2, IFIT3, RIGI, ZNHIT6, RASSF4, SMAD7, SORBS1, MFSD11, MCAM, INPP4A, LATS2, PHYHD1, CSTF3, TMEM150A, EEIG1, ARFGAP1,
CXCL17, NECTIN1, OTUD1, KRT6A, GCLM, NDUFS6, PDK4, GBP7, ACOX1, SERPINB9, AXL, TGFB2, BST2, AJUBA, PSME2, CASTOR2, ABHD12, USP18, ISG15, TRIM26, LGALS9, MIR186, IFITM3, ANKFY1, ANKRD1,
OAS2, TXNRD1, SERINC4, CSRNP1, ADAR, ANKRD12, S100A7A, HP, B4GALT5, PWWP3B, ARHGEF12, IGF2BP3, ZNFX1, SAMHD1, SERPINF1, POGLUT3, ARL4C, GBP3, MALAT1, EFNB2, CREG1, LIMD1, PARP14, IRGM, FOLH1,
GLB1, CPNE2, IRF7, PMP2, STAT1, ST3GAL5, LRPAP1, ID1, IRF9, AGRN, DTX3L, CTDSP1, TAP1, ATP6V1B2, TAX1BP3, SLC20A1, RTP4, TAFAZZIN, XDH, EIF3F, MIR100, SCARNA13, HBEGF, IFI35, IL17D,
SNORD104, STRA6, SNORD15A, TENT5C, TNFSF10, MRPL46, TOR3A, EGLN2, NFAT5, MGA, OS9, DUSP1, EAPP, ALDH2, SKIL, TOMM5, STAT2, DPP7, DUSP10, TAGLN, OSBPL2, RPS21, SPINK8, PGD, TGFBRAP1,
CHORDC1, ABCA1, EFNA5, SNORA73A, LGALS3BP, OGFR, PLEC, FLVCR2, MED28, ZSWIM8, FXR2, SP100, MX1, DDX60, FAM110C, PSMB10, TRAFD1, GLRB, LRP1, CSF1, FAM13B, MITD1, PSMB9, MIR671, SLC35E3,
DLX2, ERLIN1, TDRD7, NR4A1, CAVIN2, APOF, LMAN2L, CUEDC1, IGSF11, EIF2AK2, CADM4, NUAK1, VPS37B, TAPBP, TTC7B, SCARNA17, AMOTL2, MAFK, TLR3, GBP2, SERTAD1, HEXA, PTRH1, AREL1, GPNMB,
CRYGB, APOD, MRAS, LY6E, RND3, SEC11C, IFIT1, EID3, CPQ, PLPP3, OASL, SNORD87, TRIM21, KANK4, IFI27, CCN1, TMEM184B, CLEC2D, OGN, MYC, ATP5F1E, NIPAL1, ADRB2, RDH10, PIM1,
LGR4, PSMB8, TRIM14, MOV10, SCARB2, TOR1AIP1, DENND1A, HAVCR2, GTF2H1, MRPS28, CLCN7, NDUFS4, MNDA, TRIM25

Experiment: IRF9 OE HUMAN GSE50002 CREEDSID GENE 1665 DOWN
